NRAS DEPLETION - siRNA siMut10 human GSE12445 sample 1022
Homo sapiens, Enrichr library Gene Perturbations from GEO

Study: GSE12445
Set type: genes differentially expressed after knockdown, knockout, mutation or overexpression of the named gene
Resource: http://www.ncbi.nlm.nih.gov/geo/

Up-regulated or higher (297):
AARS1 ACAT1 ADD3 ADH5 AKAP12 ALDH9A1 ALDOA ANP32B ANXA5 ARL6IP1 ARL6IP5 ARL8B ARMCX1 ARPC1A ASAH1 ATP2A2 ATP5F1A ATP5MC3 ATP5MF ATP5MG ATP5MJ ATP5PB ATP5PD ATP5PO ATP6V0C
ATP6V0D1 ATP6V1E1 ATP6V1G1 AVPI1 B2M BEX3 CALM2 CAPN3 CAPNS1 CAT CBFB CCN3 CCNG1 CCNI CD63 CD99 CDC25B CDKN1B CELF2 CERT1 CITED1 CKS2 CLTA CLTC CMTM6
CNBP COA3 COX4I1 COX5A COX6C COX7A2 COX7B COX7C COX8A COXFA4 CSTB CTNNB1 CTSA CUTA DAZAP2 DDIT4 DDOST DEK DSTN DYNLRB1 EDNRB EEF1A1 EEF1A1P9 EIF3E EIF3H
EIF4A2 EIF4B EPS8 ERH ESD FAM21D FAM8A1 FBXO7 FDFT1 FTH1 FTH1P5 FTL FXR1 GABARAP GABARAPL2 GET3 GNPDA1 GPM6B GPNMB GSN GSTM3 GSTO1 GTF2H5 GTF2IP1 GYG1
H2BC12 H3P6 HADHB HEXB HIF1A HIGD2A HLA-A HLA-B HLA-C HLA-DRB1 HMGB2 HMGN3 HSD17B10 HSD17B12 HSP90AA1 HSP90AB1 HSPA2 HSPA5 HUWE1 IARS2 IDH1 IFI16 IL24 KIF20A KLHDC3
KPNA2 LAMP1 LAMP2 LAMTOR5 LAPTM4A LAPTM4B LASP1 LBR LDHB LGALS1 LGALS3 LMBRD1 LOC100505584 LOC100507328 M6PR MAGED1 MAP1LC3B MDH1 MFSD12 MGST3 MITF MORF4L2 MT1E MT1F MT1H
MT1HL1 MTCH1 MXI1 MYH10 NACA NAP1L1 NARS1 NCOA4 NDUFA3 NDUFB1 NDUFB3 NDUFB5 NDUFS2 NDUFS5 NEU1 NONO NOP10 NOP53 NPC2 NQO1 NUCLEOLIN OAT OSTM1 PARK7 PCDHGA5
PCLAF PDIA3 PEBP1 PFN2 PGAM1 PIR PLIN2 PLP1 PLS3 PPP1R3C PRDX1 PRKCD PSAP PSMB2 PSMB3 PSMB4 PTENP1 PTMAP5 PTPRZ1 PTTG1 QARS QDPR QPCT QPRT RHOQ
RPL13A RPL13AP6 RPL18 RPL19 RPL22 RPL23 RPL26 RPL27A RPL31 RPL34 RPL35 RPL37 RPL37A RPL39 RPL7A RPLP1 RPS13 RPS14 RPS15 RPS15A RPS16 RPS18 RPS2 RPS23 RPS24
RPS27 RPS27A RPS27L RPS6 RPS7 RPSA RRAGD RTL8C RXRG S100B SASH1 SCP2 SDCBP SEC61B SEPTIN9 SERINC1 SERINC3 SKP1 SLC1A4 SLC25A6 SLC7A5 SMNDC1 SNAI2 SNRPD2 SNRPD3
SNX10 SOD1 SOX10 SPCS1 SQSTM1 SRP14 SRP9 SSR2 STOM SUMO2 SVIL TCEAL4 TCEAL9 TGFBR2 TIMP2 TKT TM9SF2 TMA7 TMBIM6 TMEM14A TMEM230 TMEM258 TMEM59 TNS3 TOMM7
TPT1 TRMT112 TSPYL5 TUBA1A TXNIP TXNRD1 UBA52 UBB UBC UBE2E1 UBL3 UQCR11 UQCRB UQCRFS1 UQCRH UQCRQ VAT1 VPS26A WASHC2C XPO1 YWHAZ ZNF706

Down-regulated or lower (303):
ACOT9, ACTB, ACTG1, ACTN1, ACTR2, ACTR3, ADAM9, ADGRG1, ADRM1, ANXA1, ANXA2, ARPC1B, ARPC2, ARPC5L, ATF4, ATIC, ATP1B3, ATP5PF, AXL, BAMBI, BCAP31, BIRC2, BLOC1S5, BZW1, C1QBP,
CANX, CAP1, CAPN2, CARHSP1, CAV1, CCDC86, CCN1, CCN2, CCND1, CCT2, CCT3, CCT5, CCT8, CD151, CD59, CDC20, CDK1, CEMIP, CENPU, CERS2, CFAP20, CIAO2B, CLDND1, CLIC1, CMC2,
CNN3, COL4A2, COPB1, COTL1, CSNK2B, CTPS1, CXCL8, CYB5R3, CYCS, DAG1, DDAH1, DDX21, DDX39A, DKC1, DLD, DNAJC9, DNMT1, DRAP1, DYNLL1, EBNA1BP2, ECI2, EEF1G, EIF1, EIF3CL, EIF3D,
EIF3G, EIF4A1, EIF5, EIF6, EMP2, ENO1, EPHA2, EZR, FABP5, FAF1, FAT1, FEZ2, FHL2, FKBP1A, FLNA, FLNB, FN1, FNDC3B, FOSL1, FST, FXYD5, GAPDH, GGCT, GIPC1, GLO1,
GMNN, GMPS, GNB1, GNG12, H2AZ1, H3-3B, H4C3, HDAC1, HDAC2, HHEX, HINT1, HJURP, HMGA1, HMGN2, HNRNPA1, HNRNPA1P10, HNRNPAB, HSPA8, IER2, IER3, IFNGR2, IFRD2, IGFBP3, ILF2, IMP4,
IMPA1, IMPDH2, IRAK1, ITGB1, KBTBD2, KCNN4, KLF10, KPNB1, KRT18, LDHA, LIF, LIMS1, LRRC59, LSM7, MAFF, MAPRE1, MCAM, MCM3, MCM7, MGLL, MMADHC, MOK, MRPL15, MRTO4, MT1X,
MT2A, MXRA7, MYBL1, MYC, MYH9, MYL12B, NET1, NFKBIA, NME1, NME1-NME2, NOP56, NT5E, PABPC1, PABPC3, PALM2AKAP2, PCNA, PEA15, PFN1, PHLDA2, PKD1P1, PLAUR, PLK1, PLOD3, PLP2, PMP22,
POLR3K, PPA1, PPIA, PPP1CA, PPP1CC, PPP1R14B, PPP2R1A, PRMT1, PRNP, PSMA1, PSMD1, PSMD14, PSMD2, PSME3, PTBP1, PTGES3, PTMA, PTS, PTTG1IP, PXDN, PYGB, RAB5IF, RAC1, RACK1, RAN,
RAP1B, RASA1, RCAN1, REXO2, RFC4, RHOC, RIC8A, RLIM, RND3, RPF1, RPL10A, RPL11, RPL12, RPL14, RPL23A, RPL28, RPL32, RPL36A, RPL4, RPL41, RPL8, RPL9, RPN2, RPS17, RPS19,
RPS20, RPS29, RPS3A, RPS4Y1, RPS5, RRM2, S100A10, S100A11, S100A6, SCHIP1, SDC4, SEH1L, SELENOT, SERPINE2, SET, SETP4, SFRP1, SGK1, SH3BGRL3, SH3BP4, SLC20A1, SLC25A3, SLC25A5, SLC38A2, SLC39A6,
SMTN, SMURF2, SNHG32, SNRNP25, SNX7, SPAG5, SPATS2L, SPRY2, SRM, SRPX, SRSF2, SRSF3, STARD7, STRA13, TALDO1, TBC1D4, TCEA1, TFRC, TGFBI, THBS1, TIMP1, TIMP3, TM4SF1, TM9SF3, TMED5,
TMEM158, TMSB10, TMSB4X, TNFRSF12A, TOPBP1, TPM1, TPM2, TPM4, TPX2, TRA2B, TRIP13, TUBA1B, TUBA1C, TUBB, TUBB3, TUBB4B, TUBB6, TUBG1, U2AF1, UAP1, UBE2C, UBE2M, UQCRC1, UTP6, VDAC2,
WDR1, YWHAB, ZYX
